Gene list: ULK-101_SNU-1
Species: Homo sapiens
Database: Harmonizome dataset Tahoe Therapeutics Tahoe 100M Perturbation Atlas
Description: ULK-101 perturbation in SNU-1 cell line (Tahoe Therapeutics)
Set type: drug perturbation
Association: gene-drug perturbation associations by differential expression of gene following drug perturbation
Measurement: gene expression by RNA-seq

Increased expression (100):
- NFAT5 (nuclear factor of activated T cells 5)
- ERO1A (endoplasmic reticulum oxidoreductase 1 alpha)
- GAPDH (glyceraldehyde-3-phosphate dehydrogenase)
- ITGB1 (integrin subunit beta 1)
- ADAM10 (ADAM metallopeptidase domain 10)
- ZNF292 (zinc finger protein 292)
- PABPC1 (poly(A) binding protein cytoplasmic 1)
- MINDY2 (MINDY lysine 48 deubiquitinase 2)
- ZFAND3 (zinc finger AN1-type containing 3)
- HSPA5 (heat shock protein family A (Hsp70) member 5)
- KMT2E (lysine methyltransferase 2E (inactive))
- EZR (ezrin)
- TBL1XR1 (TBL1X/Y related 1)
- PTMA (prothymosin alpha)
- GOLGA4 (golgin A4)
- NAMPT (nicotinamide phosphoribosyltransferase)
- EML4 (EMAP like 4)
- TXNRD1 (thioredoxin reductase 1)
- RBM39 (RNA binding motif protein 39)
- QKI (QKI, KH domain containing RNA binding)
- RBPJ (recombination signal binding protein for immunoglobulin kappa J region)
- KDM3A (lysine demethylase 3A)
- RTN4 (reticulon 4)
- HSP90B1 (heat shock protein 90 beta family member 1)
- PPP2R2A (protein phosphatase 2 regulatory subunit Balpha)
- ZEB1 (zinc finger E-box binding homeobox 1)
- B2M (beta-2-microglobulin)
- PDE4D (phosphodiesterase 4D)
- NCEH1 (neutral cholesterol ester hydrolase 1)
- SCD (stearoyl-CoA desaturase)
- MKLN1 (muskelin 1)
- JMJD1C (jumonji domain containing 1C)
- RNF145 (ring finger protein 145)
- MATR3 (matrin 3)
- FLNB (filamin B)
- ADAM9 (ADAM metallopeptidase domain 9)
- TXNIP (thioredoxin interacting protein)
- GARS1 (glycyl-tRNA synthetase 1)
- CNOT6L (CCR4-NOT transcription complex subunit 6 like)
- CRIM1 (cysteine rich transmembrane BMP regulator 1)
- ROCK1 (Rho associated coiled-coil containing protein kinase 1)
- CCNL1 (cyclin L1)
- S100A6 (S100 calcium binding protein A6)
- WAC (WW domain containing adaptor with coiled-coil)
- EEF2 (eukaryotic translation elongation factor 2)
- NUP58 (nucleoporin 58)
- RBM25 (RNA binding motif protein 25)
- SPATS2L (spermatogenesis associated serine rich 2 like)
- DSCAM (DS cell adhesion molecule)
- VMP1 (vacuole membrane protein 1)
- HSPA9 (heat shock protein family A (Hsp70) member 9)
- PGK1 (phosphoglycerate kinase 1)
- CDC73 (cell division cycle 73)
- USP3 (ubiquitin specific peptidase 3)
- RHOA (ras homolog family member A)
- TMEM41B (transmembrane protein 41B)
- KMT2C (lysine methyltransferase 2C)
- RLF (RLF zinc finger)
- ARID4B (AT-rich interaction domain 4B)
- SSBP2 (single stranded DNA binding protein 2)
- PICALM (phosphatidylinositol binding clathrin assembly protein)
- HDAC9 (histone deacetylase 9)
- ZNF608 (zinc finger protein 608)
- PTBP2 (polypyrimidine tract binding protein 2)
- UBA6 (ubiquitin like modifier activating enzyme 6)
- TFG (trafficking from ER to golgi regulator)
- PNISR (PNN interacting serine and arginine rich protein)
- CRY1 (cryptochrome circadian regulator 1)
- TAF1D (TATA-box binding protein associated factor, RNA polymerase I subunit D)
- DYRK1A (dual specificity tyrosine phosphorylation regulated kinase 1A)
- FBXO11 (F-box protein 11)
- BRWD1 (bromodomain and WD repeat domain containing 1)
- ARIH1 (ariadne RBR E3 ubiquitin protein ligase 1)
- ATOSA (atos homolog A)
- NCKAP1 (NCK associated protein 1)
- UBR5 (ubiquitin protein ligase E3 component n-recognin 5)
- NPM1 (nucleophosmin 1)
- ECT2 (epithelial cell transforming 2)
- WDR43 (WD repeat domain 43)
- SRPK2 (SRSF protein kinase 2)
- NCOR1 (nuclear receptor corepressor 1)
- NBAS (NBAS subunit of NRZ tethering complex)
- NAP1L1 (nucleosome assembly protein 1 like 1)
- RAB6A (RAB6A, member RAS oncogene family)
- ANKRD11 (ankyrin repeat domain 11)
- SERPINB1 (serpin family B member 1)
- COPA (coat protein complex I subunit alpha)
- HNRNPA1 (heterogeneous nuclear ribonucleoprotein A1)
- ELOVL5 (ELOVL fatty acid elongase 5)
- MED13 (mediator complex subunit 13)
- EIF4A2 (eukaryotic translation initiation factor 4A2)
- UBE2D3 (ubiquitin conjugating enzyme E2 D3)
- KDM2A (lysine demethylase 2A)
- TMSB4X (thymosin beta 4 X-linked)
- MAP4K5 (mitogen-activated protein kinase kinase kinase kinase 5)
- UBC (ubiquitin C)
- PUM2 (pumilio RNA binding family member 2)
- CALU (calumenin)
- ZMYM2 (zinc finger MYM-type containing 2)
- POU2F1 (POU class 2 homeobox 1)

Decreased expression (100):
- B3GALT1 (beta-1,3-galactosyltransferase 1)
- PDE4B (phosphodiesterase 4B)
- RBMS3 (RNA binding motif single stranded interacting protein 3)
- CPED1 (cadherin like and PC-esterase domain containing 1)
- NPAS2 (neuronal PAS domain protein 2)
- MKI67 (marker of proliferation Ki-67)
- BMP10 (bone morphogenetic protein 10)
- TOP2A (DNA topoisomerase II alpha)
- CAMKMT (calmodulin-lysine N-methyltransferase)
- FOXP1 (forkhead box P1)
- CACNB4 (calcium voltage-gated channel auxiliary subunit beta 4)
- DIAPH3 (diaphanous related formin 3)
- CRPPA (CDP-L-ribitol pyrophosphorylase A)
- TTC28 (tetratricopeptide repeat domain 28)
- SMC4 (structural maintenance of chromosomes 4)
- NAV2 (neuron navigator 2)
- CENPF (centromere protein F)
- UNC13A (unc-13 homolog A)
- TUBB4B (tubulin beta 4B class IVb)
- INPP4B (inositol polyphosphate-4-phosphatase type II B)
- GLI2 (GLI family zinc finger 2)
- SLC1A3 (solute carrier family 1 member 3)
- PDE7B (phosphodiesterase 7B)
- CENPE (centromere protein E)
- GSE1 (Gse1 coiled-coil protein)
- PKP4 (plakophilin 4)
- AGAP1 (ArfGAP with GTPase domain, ankyrin repeat and PH domain 1)
- HJURP (Holliday junction recognition protein)
- ITGA10 (integrin subunit alpha 10)
- MICAL2 (microtubule associated monooxygenase, calponin and LIM domain containing 2)
- GCNT1 (glucosaminyl (N-acetyl) transferase 1)
- ARL4C (ARF like GTPase 4C)
- TNFRSF11B (TNF receptor superfamily member 11b)
- PDE10A (phosphodiesterase 10A)
- TPX2 (TPX2 microtubule nucleation factor)
- GOLGB1 (golgin B1)
- CUX1 (cut like homeobox 1)
- RFC3 (replication factor C subunit 3)
- GALNT5 (polypeptide N-acetylgalactosaminyltransferase 5)
- NEBL (nebulette)
- MYO5C (myosin VC)
- SBF2 (SET binding factor 2)
- ENOX1 (ecto-NOX disulfide-thiol exchanger 1)
- RAN (RAN, member RAS oncogene family)
- PRUNE2 (prune homolog 2 with BCH domain)
- AHNAK (AHNAK nucleoprotein)
- HERC4 (HECT and RLD domain containing E3 ubiquitin protein ligase 4)
- DIAPH2 (diaphanous related formin 2)
- SCMH1 (Scm polycomb group protein homolog 1)
- CALM2 (calmodulin 2)
- TUBB (tubulin beta class I)
- ASPM (assembly factor for spindle microtubules)
- CCDC138 (coiled-coil domain containing 138)
- TUBA1B (tubulin alpha 1b)
- INTS6 (integrator complex subunit 6)
- FGFR2 (fibroblast growth factor receptor 2)
- SHC1 (SHC adaptor protein 1)
- PCNX4 (pecanex 4)
- AMOTL2 (angiomotin like 2)
- PBX3 (PBX homeobox 3)
- LPP (LIM domain containing preferred translocation partner in lipoma)
- CALM1 (calmodulin 1)
- RPL31 (ribosomal protein L31)
- EMP3 (epithelial membrane protein 3 (MAM blood group))
- CITED2 (Cbp/p300 interacting transactivator with ED-rich tail 2)
- ASCC3 (activating signal cointegrator 1 complex subunit 3)
- EBNA1BP2 (EBNA1 binding protein 2)
- PRC1 (protein regulator of cytokinesis 1)
- PATJ (PATJ crumbs cell polarity complex component)
- PA2G4 (proliferation-associated 2G4)
- OBSCN (obscurin, cytoskeletal calmodulin and titin-interacting RhoGEF)
- SUMF1 (sulfatase modifying factor 1)
- NUCKS1 (nuclear casein kinase and cyclin dependent kinase substrate 1)
- RPL35A (ribosomal protein L35a)
- MLIP (muscular LMNA interacting protein)
- SDK1 (sidekick cell adhesion molecule 1)
- SLC5A3 (solute carrier family 5 member 3)
- NETO2 (neuropilin and tolloid like 2)
- KNL1 (kinetochore scaffold 1)
- HSP90AA1 (heat shock protein 90 alpha family class A member 1)
- CKAP2 (cytoskeleton associated protein 2)
- TANC2 (tetratricopeptide repeat, ankyrin repeat and coiled-coil containing 2)
- EVI5 (ecotropic viral integration site 5)
- SKI (SKI proto-oncogene)
- MAML2 (mastermind like transcriptional coactivator 2)
- DOCK1 (dedicator of cytokinesis 1)
- AVEN (apoptosis and caspase activation inhibitor)
- TMBIM1 (transmembrane BAX inhibitor motif containing 1)
- GOSR1 (golgi SNAP receptor complex member 1)
- CFAP44 (cilia and flagella associated protein 44)
- PRSS23 (serine protease 23)
- NUSAP1 (nucleolar and spindle associated protein 1)
- LRPPRC (leucine rich pentatricopeptide repeat containing)
- ZNF438 (zinc finger protein 438)
- ARHGAP11A (Rho GTPase activating protein 11A)
- IFIT2 (interferon induced protein with tetratricopeptide repeats 2)
- FMN1 (formin 1)
- CDK12 (cyclin dependent kinase 12)
- MMS22L (MMS22 like, DNA repair protein)
- CEP128 (centrosomal protein 128)
